# diflorasone

Organism: Homo sapiens
Source: DSigDB
Evidence: expression signature from Connectivity Map microarrays

Down in HL60 cells (7):
CCL2 CD86 ENPP2 FCGR2B HSPA6 IL1B SH2D3C

Up in HL60 cells (29):
ZBTB16, DUSP1, SMARCA2, KLF9, TMT1A, TPST1, RHOH, KANK1, OLAH, CSGALNACT1, IL1R2, FKBP5, TSC22D3, CD163, GLUL, RHOB, TMEM39A, ACSL1, SAMSN1, NFKBIA, UPP1, IL13RA1, CCR2, AREG, FLT3,
PER1, ADORA3, THBS1, SDC2

Down in PC3 cells (35):
- ABCC8 (ATP binding cassette subfamily C member 8)
- ADCY8 (adenylate cyclase 8)
- DMP1 (dentin matrix acidic phosphoprotein 1)
- EPHB1 (EPH receptor B1)
- FLT3LG (fms related receptor tyrosine kinase 3 ligand)
- FOXA2 (forkhead box A2)
- GRM8 (glutamate metabotropic receptor 8)
- H1-5 (H1.5 linker histone, cluster member)
- HMGB1P17 (high mobility group box 1 pseudogene 17)
- IL1B (interleukin 1 beta)
- IL23A (interleukin 23 subunit alpha)
- JUP (junction plakoglobin)
- KRT17 (keratin 17)
- LILRB2 (leukocyte immunoglobulin like receptor B2)
- LIN7A (lin-7 cell polarity scaffold A)
- LOC57399
- MAGI2 (membrane associated guanylate kinase, WW and PDZ domain containing 2)
- MIR622 (microRNA 622)
- MSMB (microseminoprotein beta)
- MUC5B (mucin 5B, oligomeric mucus/gel-forming)
- NMUR1 (neuromedin U receptor 1)
- PDX1 (pancreatic and duodenal homeobox 1)
- PHF2 (PHD finger protein 2)
- PTGER3 (prostaglandin E receptor 3)
- RBPMS (RNA binding protein, mRNA processing factor)
- SIX3 (SIX homeobox 3)
- SLC11A1 (solute carrier family 11 member 1)
- SMOX (spermine oxidase)
- SP100 (SP100 nuclear body protein)
- SPAG8 (sperm associated antigen 8)
- SSX1 (SSX family member 1)
- UTP14A (UTP14A small subunit processome component)
- ZC3H7B (zinc finger CCCH-type containing 7B)
- ZNF81 (zinc finger protein 81)
- ZPR1P1 (ZPR1 pseudogene 1)

Up in PC3 cells (20):
AFG2B CFDP1 DUSP1 FCF1 ID1 IL6R IRS2 JADE2 MAP3K9 MIR612 MT1F MT1X NAV2 NEAT1 NNMT PER1 PRKAA1 SCNN1A SND1-IT1 SPTAN1
